# Asb partners binding list, PMC6392328 (Table2)

Organism: Homo sapiens
Source: Enrichr library Table Mining of CRISPR Studies
Set type: hits from tables of published CRISPR screens

Genes (10):
GATD3, GLOD4, HIF1A, MT-CYB, PHLDA1, RGN, SLC25A15, TAOK1, TNFAIP6, TUBB4B

Study: PMC6392328
